Set: Ilt3 Fc Perturbation Jurkat GSE106147 1
Species: Homo sapiens
Database: Enrichr library RNAseq Automatic GEO Signatures Human
Study: GSE106147
Set type: genes differentially expressed between conditions of a GEO RNA-seq study

Up-regulated or higher (250):
GNMT, EPHB4, IRF9, MYOZ3, GGCX, RP11-797H7.1, RP11-261C10.7, SCARF1, SPTBN4, GTF2IP20, PKD1P1, BMS1P2, IL11, TBX19, TMSB15B, DGCR6, SLC10A5, CTD-2192J16.15, PTGIS, PCSK7, RAB40A, AP1S2, GNRHR2, AC011330.5, SIRT7,
WASF3, CCDC80, SDHAP2, CHST6, ARTN, RASA4CP, TENM1, BNIP3P11, ZNF99, C9, RBMS2, SLC2A13, NPHP3, RP11-503N18.5, ZBTB25, GK, NOTCH2NLA, RP11-586D19.1, PAQR3, PPIL6, RP11-10O17.1, RPL23AP64, MYLK3, MATN1, TMEM150A,
FRRS1L, GPHRA, ACTRT3, CEMIP, CACNB4, AC000367.1, SLC27A1, SNX18P3, SEC14L1P1, PRORSD1P, FANCA, TRPM2, RPSAP41, PLPP2, RERE, RP11-484L7.2, CDK3, GOLGA8A, BMS1P4, ALDH7A1, JAM2, RBM14-RBM4, SLC7A14, ACBD4, PPIEL,
MUC20, C5AR2, SCN3B, RP11-552F3.12, C10orf143, TSGA10, EMP2, ADAMTS6, ACOT11, LINC02898, LSP1, CDRT15, RPS6KA6, AC159540.14, MAP4K3, CA14, PROK2, OTUD3, CATSPER2, WDR97, AMD1P4, RP11-474G23.1, SLC52A1, FOXD2, ZNF532,
FAM229A, SEC61A2, PDE11A, KSR1, ZNF285, NIFKP6, TIAM2, ZNF789, ARHGAP42, SLC25A45, VASH2, STRIP2, DPYS, SRCIN1, AC109631.1, PHLDB1, BCAS4, RP11-244E17.1, CTC-459F4.6, TEP1, ADH4, KIAA1217, RPL32P3, CDADC1, LASP1NB,
RP11-745O10.4, PIGR, JPH3, CYP27C1, CAMK2N1, MYOM3, RP13-726E6.2, TPTE2P2, TMEM50B, CTD-2021K4.1, GOLGA6L4, NAA16, ALOX12, ANKRD45, RP11-551L14.7, ELN, CARF, AS3MT, DMD, THEM5, DHRS1, RP11-274B21.3, B4GALNT2, MCM8, GHR,
ZNF75A, GCNT3, NDOR1, NPB, DHRS3, RP11-488L18.4, UBE2Q2P16, SLC25A27, CDH13, NIPAL1, MYO1H, RFX8, SPDYE2, POTEI, TXK, ACTG1P9, SPCS2P4, FZD4, ARHGAP29, SLC35E2A, YAE1, LY9, SUOX, PRPS1P2, GS1-124K5.2,
GSTO2, HERC2P10, CTD-2623N2.3, GAL3ST4, GSG1, RBP5, RP11-887P2.3, WTIP, OPALIN, ADGRD2, MYH11, C8orf34, PKD2, RP11-15K19.2, PRH1-PRR4, DDX12P, SGSH, TRMT9B, CTB-134H23.3, RNF125, SIGLEC15, PCDH19, SCAND2P, SAG, CPM,
CTB-52I2.4, JDP2, TSPYL3, RP5-1198O20.5, PI4KAP2, FGD4, RGPD8, SLC14A1, PPM1N, CCDC169, FAM156A, TOM1L2, STAC, POM121L9P, HPSE, AKR7A3, SUPT16HP1, TARBP1, GJC2, LRRC37A17P, RP11-521C10.1, HSD17B7P2, IGSF9, LHX4, GOLGA2P11,
RP11-166B2.1, HPS4, AC024560.3, TERT, FAM238B, RP11-291L22.9, HMGN2P46, C11orf42, DNAH1, SLC18A1, PIGG, PNPLA4, CLUHP3, GRAPL, LINC03124, NAPSA, HAMP, RP11-347C12.1, ZNF350, LRRC34, GTF2IP13, RP11-347C12.3, RP11-365F18.3, CNKSR3, ABCA6

Down-regulated or lower (250):
AAMP ABC14-864958H18.2 AC002310.13 AC007318.5 AC008522.1 AC009060.2 AC112497.1 ACD ACKR3 ACTR1A AFMID AIF1 AL513122.2 ALG8 APH1A ARF3 ARHGDIB ATP6V0E1 BBS7 BORCS7-ASMT C11orf68 C16orf95 C1orf198 C1orf53 CACNA1D
CCDC33 CCDC9 CFAP97D1 CH17-264B6.4 CHCHD2 COX17 COX8A CSTB CTA-313A17.3 CTC-429P9.4 CTC-435M10.3 CTNNBL1 CTSS CXorf38 CYTIP DCTPP1 DDT DDX24 DNAJC15 DRG1 EBF4 EEF1A1P11 EEF1A1P12 EEF1A1P9 EFNA4
EIPR1 EMC4 EMILIN2 EPHA1 EVI2B EVI5 F2RL3 FAM124A FAM156B FAM161B FBL FCF1 FERMT1 FIP1L1 FLYWCH2 FUNDC2 GAPDH GAR1 GDPD3 GIPC1 GPHRB GPR137B GPRC5A GRAP GTSF1
H2BC11 HADHA HAS3 HAX1 HDAC8 HOXD12 HSPA8P8 HVCN1 IDH3B KHK KLHDC8B LA16C-306E5.2 LA16C-60H5.7 LDB3 LDHAP7 LIN37 LINC00431 LOC102724560 LRRC20 LSM2 LSM6 MAGEL2 MDFI MECOM MED6
MIEF2 MPND MRPL2 MRPS33 MSANTD1 MT-CYB MT-ND1 MT-ND3 MT-ND5 MT-ND6 MT2A MTRNR2L12 MTRNR2L4 MYL6 NAB2 NANS NDUFA12 NDUFB3 NDUFS6 NHERF2 NPHP3-ACAD11 NPIPA3 NPM1P37 NSG1 NTMT1
NUDT11 NUDT17 NUP62CL OTUD5 PAF1 PBXIP1 PCCB PCLO PDAP1 PDRG1 PEX14 PFDN6 PHF23 PHLDB3 PLAAT4 PLIN2 PMS2P1 PMS2P10 PNMA6B PNP PPIB PQBP1 PRPF6 PRR13 PRR19
PSMC3 PTPRVP PTRHD1 PYGL PYGO1 RAB8A RAMACL RANGAP1 RASL10B RBKS RBM4 RBMS3 RGS10 RIMBP3B RNF167 RNF5 RP1-130H16.18 RP11-111K18.1 RP11-229P13.2 RP11-266L9.4 RP11-290L1.4 RP11-330H6.5 RP11-404O13.4 RP11-468E2.4 RP11-505K9.4
RP11-542C16.2 RP11-561C5.4 RP11-613M10.9 RP4-539M6.19 RP4-734P14.4 RPA4 RPL13AP25 RPL23AP42 RPL3L RPL7P1 RPS7P3 RPUSD1 RRP9 RSPH4A RTF2 SASH3 SCN1B SEM1 SETD9 SLC39A4 SMARCE1 SNRPB SOX8 SPATA24 SPATA2L
SPATA33 SPP2 SSRP1 ST8SIA6 STYXL1 SUFU SYS1-DBNDD2 TAS2R14 TBC1D9 TBX6 TERF2IP TEX14 TFB1M TFIP11 THG1L THOC3 TICAM2 TIGD7 TMEM38A TMOD1 TOMM22 TPRXL TRAC TRAPPC6A TRBV7-4
TRIM26 TSPAN33 TSSC4 TVP23C-CDRT4 TXN2 UBE2SP2 UQCR11 UQCRH VWA5B2 WDR46 WDR53 WWOX XPNPEP2 YES1 ZCCHC9 ZFAND2A ZMAT2 ZMAT5 ZNF20 ZNF30 ZNF574 ZNF593 ZNF626 ZNF835 ZSCAN2
